Gene set: LJP006 A375 24H-PD-0325901-10
Species: Homo sapiens
Database: Enrichr library LINCS L1000 Chem Pert
Set type: genes differentially expressed after treatment with a drug or compound
Resource: https://clue.io/

Up-regulated or higher (158):
NHERF1, GLUL, RBP1, FDXR, DES, BBS1, GOLGA8H, YPEL5, SERPINF1, AGT, BEX1, POLD4, GJA1, QPRT, ATP2B4, KRT19, METRN, JUP, IDH1, VAV3, CDKN1A, ASPN, PIK3R1, PEG3, IRF9,
ALDH1A1, TRIM22, OLFML2A, TPP1, PDLIM1, TMOD1, PIPOX, MUC1, DDR1, PTN, CTSA, CITED2, COL14A1, MATN2, PLEKHB1, SOX4, CNN1, PPIC, DBI, NFIL3, NEAT1, MXRA5, CELF2, RASSF2, CXCR4,
PDGFD, TM7SF2, H2BC5, FOXO3, ZIC1, SSH3, SULT1A1, CFB, PBX1, MAN2A1, GSN, EFEMP2, COL18A1, ZFP36L2, ACTG2, CRYAB, ACKR3, GPNMB, MAF, TP53I3, LAMB2, OSR2, TTC39A, BEX4, DHRS1,
FEZ1, NUPR1, SCRG1, FRZB, BTBD3, GATA2, RARRES2, VAT1, CP, KLHL24, PNRC1, EPHX1, HCFC1R1, IGFBP5, NPIPB3, ANXA4, CAPN3, JUN, GOLGA8B, GPM6B, ISG15, SATB1, CBLB, ALDH2, ORAI3,
SLC6A8, KRT23, GSTA4, MVP, ABAT, C1RL, ADIRF, ITM2C, SOX2, LMBRD1, SPATA20, FOSL2, PLPP1, RSRP1, HLA-E, C1S, C1R, GSTT1, ABLIM1, OBSL1, PYCARD, NOL3, ATF3, NRCAM, TNS3,
SULT1A2, MAGED2, PALLD, IFI6, PLAAT4, PBXIP1, DNAJB2, MEF2C, PABPN1, FOSB, TAPBP, SPON2, IDUA, TNNC1, EFNA1, SLC35E2B, SH3BGRL, ATP1A2, RPL31, BST2, GOLGA8A, CAPN1, STON1, ID4, CCN3,
ST6GALNAC2, MYLK, NCAM1, H2AC6, TNFSF10, HOOK2, GSTA1, TPD52L1

Down-regulated or lower (153):
HES1, HSPH1, CENPF, NETO2, RFC2, TRIP13, P2RX5, TMPO, MICAL2, CCNB2, NUSAP1, SPRY2, AGTR1, AURKB, MYBL1, TK1, GTSE1, NRGN, CENPA, HMGA2, LIG1, FEN1, MCM4, PBK, MCM7,
MAD2L1, UPP1, EXO1, FN1, STX1A, TLR4, OAT, KIF14, SEH1L, GPRC5A, TXN, NT5E, FABP5, TCL1A, HMGB2, BZW1, KIF15, CYP1B1, IGHM, CENPN, CCND3, ZWINT, SRSF7, STK17A, HJURP,
KIF20A, ANP32E, PHLDA2, NET1, DBF4, CDC45, NDC80, TUBB6, ATAD2, CDKN3, DNAJA1, CDC6, SLC20A1, FANCI, RRM2, GINS2, COL4A2, PMAIP1, TTK, S100A2, POLR1G, DENND2D, CDC20, UBE2C, CENPE,
EPHA2, MGLL, NOP16, DTL, BASP1, PHLDA1, MCM3, SMC4, EGFR, ITGB5, CDCA4, CDK1, DUSP4, CKS2, BIRC5, CKS1B, SHCBP1, YKT6, MELK, MSH2, DSCC1, CENPU, SPC25, IGFBP3, ENC1,
CDC25A, DLGAP5, MAL, HMGA1, TOP2A, HSPA8, KIF23, GTPBP4, MCM10, GALNT14, ODC1, ECT2, RACGAP1, UAP1, KIF18B, MTHFD2, SPRY4, CSTA, NCAPG, MALL, MYBL2, ETV4, S100A9, DEPDC1, TGFBR2,
CEP55, CCNF, RFC3, DUSP6, AURKA, PAICS, ASPM, IER3, SPTAN1, PPARG, PNP, DKK1, TRBC1, CXCL1, KIF11, TPX2, CCNA2, FOXM1, NEK2, MKI67, CD24, HSPA1A, CCND1, ASF1B, TFPI2,
EIF4EBP1, FOSL1, ETV1
